# CPC006 A375 6H-dg-041-40.0

Organism: Homo sapiens
Source: Enrichr library LINCS L1000 Chem Pert
Set type: genes differentially expressed after treatment with a drug or compound
Resource: https://clue.io/

Up-regulated or higher (68):
- GRID2 (glutamate ionotropic receptor delta type subunit 2)
- MAIP1 (matrix AAA peptidase interacting protein 1)
- HDC (histidine decarboxylase)
- UBE2C (ubiquitin conjugating enzyme E2 C)
- UBQLN2 (ubiquilin 2)
- CBLL1 (Cbl proto-oncogene like 1)
- GREM2 (gremlin 2, DAN family BMP antagonist)
- PTK2B (protein tyrosine kinase 2 beta)
- FOXRED2 (FAD dependent oxidoreductase domain containing 2)
- DYNC2LI1 (dynein cytoplasmic 2 light intermediate chain 1)
- PKP3 (plakophilin 3)
- CCL25 (C-C motif chemokine ligand 25)
- ARHGEF3 (Rho guanine nucleotide exchange factor 3)
- DDX31 (DEAD-box helicase 31)
- C2CD5 (C2 calcium dependent domain containing 5)
- PCDH7 (protocadherin 7)
- CFLAR (CASP8 and FADD like apoptosis regulator)
- BUB1 (BUB1 mitotic checkpoint serine/threonine kinase)
- APOE (apolipoprotein E)
- AGPAT1 (1-acylglycerol-3-phosphate O-acyltransferase 1)
- COL8A2 (collagen type VIII alpha 2 chain)
- CAPG (capping actin protein, gelsolin like)
- SMNDC1 (survival motor neuron domain containing 1)
- ABAT (4-aminobutyrate aminotransferase)
- SLC27A3 (solute carrier family 27 member 3)
- ELAVL1 (ELAV like RNA binding protein 1)
- MNAT1 (MNAT1 component of CDK activating kinase)
- AKR1C2 (aldo-keto reductase family 1 member C2)
- CZIB (CXXC motif containing zinc binding protein)
- GLP2R (glucagon like peptide 2 receptor)
- CDH3 (cadherin 3)
- JUN (Jun proto-oncogene, AP-1 transcription factor subunit)
- COQ8A (coenzyme Q8A)
- CEP83 (centrosomal protein 83)
- CNTN1 (contactin 1)
- PPARG (peroxisome proliferator activated receptor gamma)
- ASRGL1 (asparaginase and isoaspartyl peptidase 1)
- HSD17B11 (hydroxysteroid 17-beta dehydrogenase 11)
- TCERG1 (transcription elongation regulator 1)
- CEP76 (centrosomal protein 76)
- VWA7 (von Willebrand factor A domain containing 7)
- EPOR (erythropoietin receptor)
- ANP32A (acidic nuclear phosphoprotein 32 family member A)
- TKFC (triokinase and FMN cyclase)
- ACP2 (acid phosphatase 2, lysosomal)
- HDAC1 (histone deacetylase 1)
- HLF (HLF transcription factor, PAR bZIP family member)
- ACTG1 (actin gamma 1)
- FBXL12 (F-box and leucine rich repeat protein 12)
- RPA2 (replication protein A2)
- ESR1 (estrogen receptor 1)
- ERLIN1 (ER lipid raft associated 1)
- GPD2 (glycerol-3-phosphate dehydrogenase 2)
- POLE2 (DNA polymerase epsilon 2, accessory subunit)
- PRKAG2 (protein kinase AMP-activated non-catalytic subunit gamma 2)
- POLD4 (DNA polymerase delta 4, accessory subunit)
- FBN1 (fibrillin 1)
- DNMT3L (DNA methyltransferase 3 like)
- AGO2 (argonaute RISC catalytic component 2)
- JPT2 (Jupiter microtubule associated homolog 2)
- THAP11 (THAP domain containing 11)
- ADAMTS7 (ADAM metallopeptidase with thrombospondin type 1 motif 7)
- CCND1 (cyclin D1)
- GAL3ST1 (galactose-3-O-sulfotransferase 1)
- CPED1 (cadherin like and PC-esterase domain containing 1)
- APOL3 (apolipoprotein L3)
- GYS1 (glycogen synthase 1)
- MPIG6B (megakaryocyte and platelet inhibitory receptor G6b)

Down-regulated or lower (15):
AICDA POP4 COPB2 EGFR GABRR2 ETV5 PUF60 ADO CLEC1B CEP104 STAT5B ALDOA PTK2 PCM1 ALDH9A1
